Set: Cultured Infected Lentivirus Shmecp2 GSE79993 1
Species: Mus musculus
Database: Enrichr library RNAseq Automatic GEO Signatures Mouse
Study: GSE79993
Set type: genes differentially expressed between conditions of a GEO RNA-seq study

Up-regulated or higher (250):
2310022B05Rik, 2510039O18Rik, Dcc, Abhd14a, Adam10, Ahcyl1, Aldh3a2, Alg2, Amer1, Amer2, Anapc5, Ankmy2, Ankrd46, Apba2, Apbb2, Arhgap20, Astn1, Atcay, Atp5f1d, Atp5if1, BC031181, Bcl9, Bpnt2, Brap, Btf3l4,
C1qa, C1qb, C1qc, Cacnb3, Cacng5, Cadm3, Camk2b, Camkk2, Camsap2, Camta1, Carm1, Cbx6, Ccna2, Ccng2, Cd164, Cd68, Cdc20, Cdc5l, Cdca7, Cdk5r1, Celf1, Celf5, Cenpe, Chd4, Chga,
Chgb, Cirbp, Clasp2, Clec7a, Cnot8, Cog4, Coro2b, Cox7a2, Csf1r, Cx3cr1, Dhcr7, Dpp8, Draxin, Dut, Dync1li2, Eif4g2, Elavl2, Elavl4, Elovl2, Eomes, Epb41, Epb41l5, Fabp5, Fam131b, Fam20b,
Fam234b, Fam3c, Fcgr3, Fcrl2, Fem1b, Flywch1, Foxm1, Frmd4b, Fus, Fyn, Gapvd1, Gdap1, Gdpd1, Gm5641, Gpc1, Gpnmb, Grem1, Gse1, Gucy1b1, Hdac9, Hes6, Hexb, Hip1r, HIST1H2AP, Hjurp,
Hmgb2, Hmgn1, Hnrnpa3, Hrk, Idi1, Igfbpl1, Igsf9, Ilf3, Insm1, Kcnq3, Klhl24, Klhl42, Kmt5a, Laptm5, Leprotl1, Lig1, Lpl, Lrp12, Lrrc8d, Lyz2, Lzts1, Maco1, Marchf1, Mast4, Mcf2l,
Mcm2, Mcm5, Mcm6, Mcm7, Mecp2, Mex3a, Mex3b, Mfsd6, Mib1, Mindy2, Mki67, Mknk2, Morn4, Mpeg1, Mrc1, Msi1, Mvd, Mycl, Neurod1, Nfib, Nfya, Nkain2, Nmnat2, Nol4, Nsdhl,
Nt5c3, Nt5dc2, Oxsr1, Parp6, Paxip1, Pcdhac2, Pclaf, Pef1, Phb2, Pip4k2b, Plek, Plekhm3, Pou3f2, Ppm1e, Prag1, Prickle2, Prkcb, Prox1, Prrc2b, Psmc4, Ptn, Ptpn4, Pygo2, R3hcc1, Rab10,
Rap2b, Rasl10b, Rbm3, Rbpj, Rcor2, Rfwd3, Rgs17, Rnd2, Rnf114, Rnf20, Rpl21, Rps6, Rragd, Rrm2, Samd1, Sec23a, Selenop, Sema3c, Serinc1, Spp1, Sh2d3c, Sh3d19, Sh3glb1, Sh3pxd2a, Shisal1,
Sike1, Slc12a6, Slc2a3, Slc30a4, Slc39a7, Smarce1, Snn, Snrpn, Snx16, Sox11, Spcs2, Srpk2, Stab1, Stard4, Stk4, Stmn4, Syn2, Tab3, Tapt1, Tcof1, Tmed10, Tmem170b, Top2a, Tox3, Trem2,
Triobp, Trp53i11, Tspan18, Ttc7b, Tyrobp, Ubb, Ube2c, Ubl4a, Uhrf1, Usp49, Vangl2, Vps35l, Vps37b, Vps39, Wasf3, Wbp11, Wdr6, Xpnpep1, Xxylt1, Yaf2, Zbed3, Zeb1, Zfp451, Zfp704, Zmynd11

Down-regulated or lower (250):
Kcnh3, Doc2a, Tmem176b, Gng12, Fam177a, S100a11, Fkbp10, Cyrib, Rnf112, Steap4, Slc25a18, Col18a1, Plcd4, Igfbp7, C4b, Chchd10, Slc39a1, Chrna4, Gbp7, Acta2, Ptgfrn, Ssc5d, Ptpn14, Col5a1, Wfs1,
Gfap, Parp3, Islr, Rgs11, Pbxip1, Anxa7, Ifitm3, Serpina3i, Wwc2, Gria3, Arhgap23, Mroh1, Syt12, Dynlt3, Tpp1, Fgfr1, Adgrg6, Ano3, Aqp4, Tspan12, Cxcl14, Slc24a4, Dusp6, Aldh4a1, Glycam1,
Gas2l1, Tmem176a, Rnf213, Mapkapk3, Stat3, Phlda3, Tnfaip2, Kcnh4, Akap12, Scube3, Chi3l1, Mfhas1, Hmox1, Ephx1, Eda2r, Ak1, Lcn2, Ltbr, Gpd2, Cav2, Serpina3n, Tdrd1, Tmem44, Gstm1, Cp,
Kctd12, Cd9, Chst2, Nid2, Icam1, Dusp18, Itga6, Sft2d2, Pdgfa, Atp6v0a2, Fos, S1pr3, Crispld2, C1qtnf6, Dcxr, Ydjc, Nfe2l2, Gng4, Sulf2, Dapk1, Mrtfb, Lpar2, Plec, Susd6, B4galt6,
Scn5a, Sorbs1, Tbr1, Myo1c, Mmd, Itga3, Col12a1, Itgb8, Sytl2, B2m, Kcns1, Hspg2, Myh9, Bgn, Cend1, Prss23, Plce1, Csf1, Ccn1, Mtmr4, Orai2, Id2, Thbs2, Fgfrl1, Arpp21,
Cd44, Lrig1, Gbp2, Dzip3, C1s1, Cebpd, Tmod2, Ddah1, Hspa12a, Thbs3, Col6a1, Dhrs1, Sdc4, Il1r1, Slc6a7, Hspb8, Traf3, Rasgrf2, Kazn, Smad3, A2m, Otof, Slc8a2, Pcx, Me1,
Cav1, Etl4, Serping1, Them6, Cers4, Col1a1, Kif1c, Osmr, Ambra1, Adora1, Kcnj10, Oasl2, Pex5l, Cd74, Tbc1d24, Ei24, Erap1, Trim37, Sdc2, Myl9, Cbfa2t3, Cdkn1a, Gpi1, Atp1b2, Asap3,
Thy1, Pdlim5, Susd4, Cd81, B4galt5, Cyp1b1, Plxdc2, Inf2, C1ra, Rpl22l1, Fmod, Igfbp3, C3, Net1, Lgi2, Plekhb1, Prex2, Cox6b2, Dysf, Gas6, Ptprn, Gabra1, Gbp5, Tap1, Grin2a,
Tcerg1l, Gm43302, Tagln, Gatm, Itgav, Cyp26b1, Shisa5, Slc4a4, Rhbdf2, Nlrc5, Brinp1, Ctxn1, Mgst1, Cald1, Kcna6, Hivep3, Camk1d, Entrep3, S100a10, Tgm1, Eno2, Cxcl5, Ece1, Slc19a2, Fas,
Tlr2, Aen, Enpp5, Ccng1, Man1a, Slc1a3, Aldh1l1, Vcam1, Vim, Tapbp, Tmem47, Cdh11, Ccnd1, Sprn, Ifitm2, Tnfrsf1a, Synpo, Ass1, Slc66a3, Irgm1, Slc16a1, Cryab, Gpr26, Cxcl10, Ier3
